Organism: Homo sapiens
Source: Harmonizome dataset NIBR DRUG-seq U2OS MoA Box Gene Expression Profiles
Set type: drug perturbation
Association: gene-drug perturbation associations by differential expression of gene following drug perturbation
Measurement: gene expression by RNA-seq

Increased expression (2):
- APRT (adenine phosphoribosyltransferase)
- CSNK2B (casein kinase 2 beta)

Set: AA-98-FJ71_10uM
Dose=10uM, Anisindione, gamma carboxylation inhibitor targeting GGCX (Novartis, 2197)
Link: https://pubchem.ncbi.nlm.nih.gov/compound/2197
